Gene set: Cefuroxime
Species: Homo sapiens
Database: Enrichr library LINCS L1000 Chem Pert Consensus Sigs
Set type: genes differentially expressed after treatment with a drug or compound
Resource: https://maayanlab.cloud/sigcom-lincs/#/Download

Up-regulated or higher (243):
ABAT, ABCC3, ABCG2, ABITRAM, ACD, ACTG2, AGR2, ALDH1A1, ALDH3A1, ALOX5, ANKMY2, ANO1, AP3B1, APMAP, ARHGDIB, ASPH, ATAD2, ATP6V0E2, BAALC, BAG2, BCHE, BRINP3, C3AR1, CASK, CAV1,
CCDC86, CCN1, CCN2, CCNA2, CCND1, CD14, CDC20, CDC50A, CDK14, CDKN2C, CDR2L, CENPE, CFAP298, CHI3L1, CIAO3, CLEC5A, CNN3, COL11A1, COL1A2, COL5A2, COPB2, CPNE1, CRABP2, CRIP2, CST1,
CST7, CXCL5, CXCR5, CYP1B1, CYP24A1, CYTL1, DDAH1, DDX3X, DFFB, DHDDS, DHRS2, DIP2C, DMTF1, DMXL2, DRC9, DSCC1, DSTN, DZIP3, EFHC1, EIF2S3, EIF4G1, EIF5B, ENAH, FANCI, FERMT2,
FOXE1, FZD2, FZD7, GALNT12, GANAB, GASK1B, GFAP, GINS1, GINS2, GINS4, GJA1, GLIPR1, GNAQ, GNAS, GNLY, GOLM1, GRIA2, GSAP, HAS2, HHEX, HMGB2, HS2ST1, HSP90AA1, HSPA9, ICOS,
ID3, IFT81, IKBKE, IL11RA, INHBA, INHBB, IQCK, ITGA6, ITGAV, ITK, JAK1, KCNN3, KIF20A, KLF9, KLRB1, LGR4, LHFPL2, LOXL2, LRIG1, LRRN3, LTF, MAMLD1, MAPK10, MARCKSL1, MCM10,
MEIS2, METRN, MGAT4A, MGP, MKNK1, MMP12, MMP9, MNS1, MPDZ, MRPL19, MRPS16, MTA1, MYBL1, MYCBP, MYO1B, MYO5C, NCK1, NDRG3, NEBL, NFATC3, NHERF1, NMB, NPIPB3, NPR3, NUP85,
OLFML2A, OXA1L, PAPSS1, PAXBP1, PCLAF, PDE8A, PDE8B, PDGFC, PEG10, PFN2, PGAM1, PHKA1, PIAS1, PITX1, PLAAT3, PLAAT4, PLCE1, PLEKHB1, PLOD2, PLS1, PMM2, PNMA2, POSTN, POU4F1, PPFIA1,
PRKACB, PSD3, PSIP1, PSRC1, PTK2, PTPN4, RALGDS, RAMP1, RAPGEF4, RBBP7, RBP1, RCBTB1, REG3A, RFC2, RGCC, RGL2, RHOBTB3, RRM2, RTN3, S100A10, S100B, S100P, SCAND1, SCRG1, SEC14L2,
SELENOT, SF3B1, SFRP4, SLC1A3, SLC4A4, SMARCA1, SMC1A, SNTB2, SNX13, SNX5, SPA17, SPARCL1, SRSF5, SS18, STAP1, SULF1, SUV39H1, TBC1D1, TBC1D31, TES, THAP11, THBS4, TIMP3, TK1, TMT1A,
TPD52L1, TPO, TRIM9, TRMT11, TRMT2B, TTC3, TYMS, UBE2E3, UBE2G2, UBL3, VEGFA, VTCN1, WDFY3, WDR19, WNT5B, YME1L1, ZMYM1, ZNF586

Down-regulated or lower (245):
KLF10, NDRG1, LY6G6C, GALNT6, DEPP1, OPN3, PRELP, CFB, LAMA2, NEFH, IFI27, CYB5R2, RRAS2, JCHAIN, IFITM1, JRKL, LAMP5, ACAT2, OSBPL8, LGALS3, TUFT1, CRISPLD2, PLAC8, C7, SYT1,
C4BPA, S100A8, HMOX1, GLDC, KDM5D, FADS1, WDTC1, PLXNC1, PRSS8, GSTM3, DCN, HSPA1A, NPR1, PLA1A, ADAMTS1, WFDC1, SLC48A1, CAVIN3, HERC5, BTG1, FEZ1, XPO7, MAFF, PAK1IP1, KLF4,
SLC30A1, SCYL3, MAP2K2, IFIT3, ATMIN, KLK7, TSPAN8, RNF144A, INSIG1, MT1X, BCL11A, STOM, LMO2, NR4A1, DDIT4, DPYSL2, FBLN1, AUTS2, HMG20B, GNPTAB, AREG, TUBB2A, KRT14, AVPI1, TSPO,
DHCR24, PANK3, GPX3, HERPUD1, PIP5K1B, GPR137B, GDF15, CYCS, TRIB1, PDE2A, NUDT4, PTGIS, PI3, RGS2, SPINK2, MEF2C, CELF2, PRDX6, ADIRF, KRT23, RDH11, CYP4B1, CXCL14, PROM1, SNCA,
AKR7A2, WFDC2, KRT6B, OXTR, CLTB, UFM1, LAMP3, AHSP, G3BP1, GSTP1, RAP1GAP2, SIK1, VIM, HMGA1, BMP6, ZEB2, CTH, MXI1, SRPX, GMPR, CCL20, MGLL, HAL, AFF1, FIS1,
MME, TRIM29, HEXB, PLIN2, CD93, NOTCH2, SLC7A8, DUSP5, TFPI, TMEM45A, SDC4, GPNMB, CDC34, MN1, HBB, UBE2B, LY86, KLF5, DUSP7, NRIP1, IRF7, GCA, SLC67A1, RCN1, MT1F,
SPINT1, TNS1, CCL21, LXN, TP63, BEX4, GLRX, SST, PLAT, BCL2A1, BST2, KRT6A, SGK1, ANXA4, CD55, EIF1AY, HDAC9, FDPS, SLPI, TIMM9, SEMA4C, PDLIM2, ITIH5, ARHGAP29, CGA,
RPL36, CEBPA, BEX3, CEP57, F2RL1, MSLN, CD300A, PAK1, INSR, LY96, FDFT1, MT1H, HLA-G, UPP1, ARG2, CYP51A1, DACH1, CTBP2, TBPL1, CRYM, LAT2, DEFB1, BASP1, DDX3Y, CRIM1,
KLK10, ADGRG2, CRYBG1, CD36, KLK11, PARVB, L1CAM, NSG1, SC5D, LY6E, CAPG, SPRR2B, PDGFRA, ASXL2, RASL11B, FGF9, ATP2B1, NPTX2, IER3, RNASE6, MAL, LUM, KRT16, S100A9, NFKB2,
MT1G, RRAGD, CLDN16, BACE2, TGM2, QDPR, RPS4Y1, IL13RA2, NNMT, COLEC11, MSMO1, MT1E, TSC22D1, ZBTB18, SLC7A1, MX2, ASRGL1, DNASE1L3, TNFAIP3, KAZN
